Organism: Rattus norvegicus
Source: Enrichr library DrugMatrix
Set type: genes differentially expressed in rat or human cells and tissues after a compound
Resource: https://ntp.niehs.nih.gov/drugmatrix/

Up-regulated or higher (317):
Ets2, Col18a1, Psma2, Desi2, Glyatl2, Reep6, G6pd, Cyp51, Chdh, Uox, Rps20, Stard10, Uso1, Ebpl, Rnase4, Spcs3, Gdi2, Cyp8b1, Nsdhl, Ube2z, Rpl39, Ak3, Ftcd, Cyp7a1, Ctsh,
Lman2l, Gsta2, Acss2, Serpina10, Acox2, Immt, Fmo3, Olig1, Ndufs7, Isoc2b, Bet1, Pfkfb1, Mrps11, Pgrmc2, Stap2, Eef2, Dhtkd1, Pacsin3, Timm21, Ndufb8, Hcfc1r1, Stbd1, Icam1, Plbd2, Sult1e1,
Cisd1, Slc25a30, Hnrnpm, Cp, Aldh6a1, Fam32a, Ccl22, Apoa2, Asgr2, Tns1, Rpl6, Clpx, Proc, Klkb1, Orm1, Ninj1, Pgls, Ppp1cc, Trappc5, Fkbp11, Sc5d, Selenbp1, C4bpa, Idi1, Zfp354a,
Nqo1, Fasn, Cyp3a23-3a1, Fbxo9, Bri3, Acadvl, Tle5, Farsb, Park7, Ddx1, Rpsa, Mrps25, Fetub, Pigr, Comt, Psmd13, Samm50, Ubqln4, Rps10, Slc2a2, Copz1, Smim14, Gchfr, Psmd2, P4hb,
Higd2a, Hand1, Mpnd, G6pc1, Serpind1, Rps17, Pon1, Ebp, Tars1, Csad, Psmb7, Crym, Tmed9, Tsku, Ythdf3, Creg1, Dpys, Atp5f1d, Nap1l4, Rps11, Pxmp4, Pfdn5, Mtch2, Pmvk, Pemt,
Echs1, Fmo1, Mrpl41, Raly, Hmgcr, Pabir1, Alb, Churc1, Psmd3, Pbld1, Ndufb7, Dazap1, Cyp2a2, Clta, Apoa1, Plg, Aadat, Fkbp1a, Ndufaf8, Tuba1b, Erp29, Itih3, Mst1, Arf5, Rmnd5a,
Trim28, Arl1, Mrpl16, Gnb1, Rrbp1, Sod2, Rps3a, C1s, Mrps16, Rdh11, Lurap1l, Decr1, Tmem205, Ppcs, Cth, Got2, Ppan, Tat, Pmm2, Selenof, C5h1orf210, Acly, Mat1a, Abhd14b, Trappc6a,
Mtarc1, Slc38a4, Stat3, Retsat, Abcb11, Cfi, Me1, Sdf2l1, Pcyt2, Gemin6, Pdk1, LOC679725, Spp2, Lamp2, Gjb1, Rbis, Cebpa, Cmpk1, Commd5, Kdelr1, Nr1h4, Mrpl9, Herpud1, Klf9, Akr7a3,
Gabarap, Isyna1, Cops9, Hacl1, Baat, Acat1, Tnfsf12, RGD1563521, Fam111a, Pck2, Nudt4, Ppp2r1b, Tmem97, Dmgdh, Hpn, Atp5mc1, UGT1A6, Acp3, Csde1, Rpl29, Taldo1, Tgoln2, Nme2, Atp5mc2, Tst,
Pts, Nfe2l2, Ptpn23, Ei24, C10h5orf15, Adipor2, Hibadh, Bsg, Sar1b, Tmem223, Tor1a, Ppp1ca, Amfr, Nupr1, Mvd, Ndufa3, Hspa5, Slc27a2, Sod1, Clu, Bcas2, Acaa1b, Tob2, Gstm1, Gsta3, Pklr,
Mrps35, Adhfe1, Cope, Timm13, HSD3B, Src, LOC366772, Acad8, Pold4, Fgb, Acsl4, Nob1, Lamtor2, Ppp1r3c, Akt2, Thnsl2, Copb2, Larp1, LOC302085, Hao2, Inmt, Fth1, Hmgcs1, Pxmp2, Tpt1,
Agt, Ubl4a, Macrod1, Hhex, Usp5, Akr1a1, Mrpl18, Eif4a1, Rcbtb2, Chka, Ndufs2, Tmed7, Nrbp2, Eif3h, Ugt2b15, Cyp2c6, Polr2c, Pon2, Mgat2, Lss, Cyp2c11, Etf1, Manf, Dhrs3, Trap1,
Ntmt1, Azgp1, Son, Eif2s2, Hoga1, Lgals8, Acaa2, Ccs, Selenop, Npc2, Vkorc1, Tprg1l, Upb1, Lcat, Aspg, As3mt

Down-regulated or lower (283):
Abca8a, Acadl, Acadm, Acox1, Acsl3, Acta2, Acy1, Acyp1, Adh1c, Adh4, Adi1, Adra2b, Adtrp, Akr1c14, Akr1d1, Alas2, Aldh3a2, Amacr, Anapc11, Apcs, Apoa5, Apoc1, Apoe, Apoo, Asic3,
Atf3, Atp5f1c, Atp5mc3, Atp5mf, Avpr1a, Babam2, Banf1, Bcap31, Bkgd, Bmp1, C13h1orf115, C1qa, C1qb, C3, C4bpb, C8b, Ca3, Calm2, Canx, Capn15, Carhsp1, Cavin3, Ccdc47, Ccdc80, Ccl6,
Cd1d1, Cd302, Cd74, Cdc42, Cdh1, Cdk1, Cdo1, Cela1, Chmp5, Cideb, Clec4f, Clp1, Cox5a, Cox7b, Cpn1, Cpq, Csrp1, Cul3, Cxcl12, Cxxc5, Cyb5a, Cycs, Cyp17a1, Cyp1a2, Cyp2c22,
Cyp2e1, Cyp2f4, Cyp3a18, Cyp4f6, Dab2ip, Dapk1, Ddc, Depp1, Dgat2, Dis3l, Dnajc15, Dnase1l3, Dpp4, Dram2, Dusp2, Dynlt3, Echdc2, Eci3, Eef1b2, Eif2s1, Eif5, Emc3, Enpp3, Ephx2, Erlin1,
Esd, Fabp1, Fads1, Fahd2a, Fam120a, Fbp1, Fbxw5, Fcna, G0s2, Gamt, Gbe1, Gc, Gclm, Gda, Gdf15, Ghdc, Glod5, Glul, Grn, Gusb, Hadhb, Hal, Hmga2, Hmgb2, Hp,
Hprt1, Hsbp1, Hsd17b2, Hsd17b6, Hspa8, Hspb3, Hspe1, Igfbp3, Il1rap, Inhbe, Insig2, Irf2bpl, Isg20l1, Katnbl1, Kcna2, Pnp, Kynu, Lactb2, Ldha, Ldhal1, Lipc, LOC100125365, LOC120101643, LOC685548, Lrp1,
Lsm14a, Lypla1, Mal2, Manba, Maob, Map2k5, Mbl1, Mdh2, Mgat4b, Mgst1, Mpc1, Mrfap1, Mrpl17, Mrps5, Mrps7, Msmo1, Mtarc2, Ndufb11, Nit1, Nlgn2, Nomo1, Npm1, Nr0b2, Nsun2, Osgin1,
Otc, Pacc1, Pah, Papss1, Papss2, Pck1, Pdcd2, Pdia3, Pdia5, Pecr, Peli1, Perp, Pgap6, Pgk1, Phb2, Phpt1, Plaat3, Plac8, Plau, Plbd1, Plpp3, Pmpca, Popdc2, Ppm1f, Prkd3,
Prph, Psma4, Psma5, Psma6, Psmb3, Psme1, Pttg1ip, Rab11a, Rab38, Rai14, Rbm8a, Rbp1, RGD1561181, RGD1564906, RGD1565157, RGD1565889, Rnaset2, Rnf10, Rpl10, Rpl10a, Rpl18, Rpl23, Rpl32, Rps5, Rps6,
Rps7-ps20, Rrp7a, RT1-Da, Scp2, Sdhb, Sdhd, Sec11a, Sephs2, Serp1, Serpina3c, Serpini2, Sert1, Sf3b2, Shmt2, Slc22a7, Slc34a2, Slc7a9, Smad5, Snx3, Sparc, Spon2, Sqor, Srd5a1, Stac3, Stmn1,
Sult1a1, SULT1C1, Sult2a1, Tbca, Tcp1, Timm23, Tln2, Tmem14c, Tmem150a, Tmem50a, Tmpo, Tollip, Tram1, Tsc22d1, Tspan12, Ttn, Tubb4b, Txn1, Tyrobp, Ube2b, Uqcrc2, Uqcrh, Urah, Urod, Use1,
Vps29, Vps51, Vtn, Ybx3, Yipf1, Zfand6, Zfp260, Zfp36l1

Gene set: Bisphenol A-610 mg/kg in Corn Oil-Rat-Liver-3d
